GATA4 (DataSet_03_105)
Homo sapiens, KnockTF

Method: differential expression after knockdown or knockout of a transcription factor or cofactor; direction is not given

Most changed genes, in the source's order (500):
ASB17, PCDH8, NCKAP5, GIMAP2, HOXA5, RANBP3L, NID2, FREM2, DEFB127, STYXL2, DNAI7, TNNC2, SFTA3, SOHLH2, LRP1B, TAS2R19, KRTAP4-11, C7orf57, CRCT1, LRRC31, KCNJ13, MGC2889, CD3D, AKR1C4, DSG1,
KIAA1210, P2RY14, ABCG5, PRKAR2B, CHST10, SAXO2, BCHE, CYP4Z2P, BFSP2, PTPRH, LOC339568, PTPN20, CFAP47, VN1R2, GJA1, ZFP92, CCDC54, MRGPRX3, SELENOM, TXK, SLC8A2, NNMT, LOC100268168, HTN3, IFI44L,
ABCC6P1, C20orf141, PTX3, XIRP1, FBXL8, MAJIN, MMP20, GPC5, MAGEA6, CHST4, FAM186B, POPDC2, IL21, TM4SF4, GPR146, CACNA2D3, KCNQ5, JAM2, ZBED2, MIR646HG, CRIP3, IL10, FBLN5, RAB38, KERA,
STAC, MSI1, CHAT, EXTL1, REG1CP, PXT1, HERC5, CD177, TMSB4Y, LOC100294362, DMBX1, HSD3B1, TNFSF11, DCST2, UGT2B4, FAM184B, EYS, CD83, IL1RAPL2, OLFML2B, SETD1A, SH3GL1P1, HTRA4, POU6F2, SLC47A2,
CR1L, FAM201A, IL18R1, KLRF1, IL17F, MMP21, SLC25A31, CNDP1, CAV3, SLC10A4, SCGB1D1, LOC286083, ANKRD7, TMEM119, YPEL4, CPB1, AFAP1L1, KRTAP13-1, TH, NRIP2, SGIP1, NLRC3, TLR1, C3orf36, MS4A2,
DRD1, C9, ADGRA1, USH2A, TMEM176A, ZNF517, MAP3K15, TIGIT, DCAF4L1, HDX, LIN28A, MS4A3, PIK3R6, OR51B4, CTNNA2, MSTN, IZUMO1, PSORS1C2, REG1A, TMED6, OLFML2A, MTTP, GDF2, ACTA1, NAA80,
KLHL4, OR6A2, HOXA10, SMTNL1, CDR1, NEUROG2, ZFP2, ZNF649, LOC400655, ZNF530, TAS2R10, WFDC1, TGIF2LY, MIR194-2, SLC18A2, TIPE2, CIMIP5, CCDC190, DHRS7C, TIGD6, IL5, C4orf17, IRX4, KHDC1L, LHX8,
MAGEL2, HOXD11, LOC402160, EMX2, ECRG4, PDHA2, SUSD5, CST5, SH3GL2, CX3CR1, AMBN, C15orf32, FAM178B, KRT35, DSG3, NF1, CHGA, RPL3L, LENEP, TASL, HCG26, TPSB2, ZNF713, ZNF549, GRPR,
LUZP4, NDST3, SMCO1, CCR5, KLHL13, TUBAL3, SLC5A2, ZXDA, GALNT9, PNMA2, SPAG17, NPTX2, FCRLB, TLX3, PIRT, ENOX1, TRPC5, RAB3GAP2, DKFZp434J0226, PRSS37, TREML1, SEC14L4, ANP32CP, JAKMIP2, TEDDM1,
MUCL1, MYBPC2, CRYGC, FREY1, SLC16A2, NAA11, SEMA3D, CELA3B, GDF5, FAM169BP, EPYC, PNLIPRP2, HTR1A, PYGL, DPYD, SPMIP2, DDIT4L, MT4, S100A9, OR2W1, AMPD3, FGF19, ZBBX, CCL17, DLK2,
CRISP3, FAM124B, SNRPN, DEUP1, NDST4, KRTAP19-3, EN1, CRISP1, TARP, PALM, GUCA2A, TLR8, SHPRH, STAT5A, CMTM2, KRTAP17-1, POU5F2, TTLL2, FABP7, NEUROG1, AADAC, HOTAIR, DPY19L2P3, CIMAP2, TLR10,
ALDH1A1, PNOC, NKX2-8, LY6K, PKD2L1, CPN2, OR1E1, DCAF12L2, CNTNAP3, BMPER, CCIN, MAGEC3, ADGRE1, SALL1, ADGRG4, H2BC11, CD96, NECAB1, DUOXA2, PRG2, VN1R4, GLTPD2, RNF125, MS4A15, SCN1A,
ALLC, KRT85, TAAR2, CIMAP1C, HHIPL1, CLIC2, WDR17, KMO, LRRN1, EYA1, ADAMTS18, LHFPL4, SLC38A11, COL6A3, SLC25A18, SLC47A1, HSD11B1, SYT14, FSCB, PALM2AKAP2, SPARC, LOC100130452, CYP39A1, CPA5, ABCA8,
SIX3, ULBP3, LOC100129620, MGP, NTNG2, KRTAP3-1, LVRN, PPP1R3A, CFAP90, CRTAM, GYS2, EVI2A, TSGA13, TIMD4, NPY1R, LINC01550, ZHX2, LRRC3B, GGN, PRG4, LDB2, MYO18B, ACTC1, ST6GAL2, SEMA3E,
SLC15A1, CD19, COL24A1, MYBPC1, MYADML2, LRRC32, MAP2, C1QTNF2, POM121L10P, FGB, KRTAP4-12, SERPINA4, ADGRE2, HPRT1, NPVF, CSPG4, ATP12A, PAMR1, SLC4A10, SFTA1P, RNASE2, RTP4, CD34, PRPS1L1, ZNF470,
KLF1, GSC2, TSHB, CCR10, GAGE1, SYCP2, PODNL1, LILRA4, OR2B2, AMPD1, RGS17, LXN, CHRNB4, RAD9B, RERGL, DEFB108B, REG1B, STX19, GPR183, HEPACAM2, CFAP107, CELP, NAP1L3, AGRP, SCN2A,
DPY19L2, MYCT1, SHISA3, ARHGEF26, TBC1D28, CDY1, FGL2, LOC285627, ADRA2A, ZNF876P, DAZL, KCNA10, ATP8B4, FOXJ1, GLUD2, FRMD7, PMS2P4, FAM47B, PDCD4, CCL11, SLC23A1, PLPP4, FABP2, SLC6A19, SPINK6,
SPMIP5, PKDREJ, IFI16, SCRG1, SLC17A4, KRT15, GRIP1, FETUB, GAL3ST3, DDX43, RHOH, OR5V1, CRYAB, APBA1, GPRC6A, LOC400654, ABHD8, JSRP1, TNFRSF17, DLX6-AS1, NANOS3, LGSN, TOX2, CCNP, CUBN,
FEV, MAGEB6, HEATR4, EBF2, FIGLA, CLSTN2, TMPRSS12, IRGM, SI, BAAT, TAF7L, RACGAP1P1, KCND2, POLB, DGCR5, CFB, CHRM2, ATXN3L, ADAMTS3, FOXG1, SPMIP3, CNTN4, ENKUR, ADAM6, KRT12,
BEND2, DNAJB7, RAET1E, CDK18, CLDN5, NCAN, SGCZ, DEFA5, CCDC83, KLKB1, PRM1, PYDC1, KCNK2, KCNA1, GABRB2, FAM90A1, CASP14, RBP7, DEFB121, TCN2, CORO2B, FRMPD1, HPGDS, NXPH1, CYP7B1
